Organism: Homo sapiens
Source: Harmonizome dataset CMAP Signatures of Differentially Expressed Genes for Small Molecules
Set type: small molecule perturbation
Association: gene-small molecule associations by differential expression of gene following small molecule perturbation
Measurement: gene expression by microarray

Increased expression (98):
AAK1, ACP3, ADGRF5, AGPS, AIF1, ASPN, ATP2B3, BST2, BUB1, C3AR1, CAPN9, CD1B, CD48, CDC42EP1, CELF2, CFP, CHRNA3, CLSTN3, CPEB1, CRYGC, CTRC, DNAAF11, ECE1, EFS, ERG,
ERN2, EXPH5, FGF16, FGF4, FGF6, FLRT2, FRMD1, FRY, GPR137, GRK5, GRM7, GRM8, GSK3A, HDAC7, HRH4, IDUA, IGF1R, IGHA1, KCNA6, KCNAB1, KIF25, LGALS8, MIP, MMP25, MRPL41,
MX2, NBR2, NCOR2, OR2S2, OR3A3, PLCB2, PMFBP1, POU5F1B, PTGIS, PTHLH, RAB3B, RARB, REC8, RND1, RYR1, S100A8, SCUBE3, SDHD, SHMT1, SIGLEC8, SLA, SLC12A4, SLC16A5, SLC35G2, SLC6A3,
SLC9A7, SMAD6, SPAG6, SPOCK3, SPRR3, SYT5, TBX2, TBXA2R, TCP11L1, TEX14, THSD4, TLE4, TNFRSF11B, TNFRSF25, TNFRSF8, TNS1, TP53I11, TRIB2, UBXN1, VTCN1, WNT10B, ZNF528, ZNF589

Decreased expression (96):
- AKR1B1 (aldo-keto reductase family 1 member B)
- ANKFY1 (ankyrin repeat and FYVE domain containing 1)
- ARRB2 (arrestin beta 2)
- B3GNT2 (UDP-GlcNAc:betaGal beta-1,3-N-acetylglucosaminyltransferase 2)
- BGLAP (bone gamma-carboxyglutamate protein)
- CBX8 (chromobox 8)
- CCZ1B (CCZ1B vacuolar protein trafficking and biogenesis associated)
- CD34 (CD34 molecule)
- CD80 (CD80 molecule)
- CDK20 (cyclin dependent kinase 20)
- CEP85 (centrosomal protein 85)
- CHKB (choline kinase beta)
- CHRNA9 (cholinergic receptor nicotinic alpha 9 subunit)
- CILP (cartilage intermediate layer protein)
- CLCF1 (cardiotrophin like cytokine factor 1)
- CORO7 (coronin 7)
- CPPED1 (calcineurin like phosphoesterase domain containing 1)
- CUZD1 (CUB and zona pellucida like domains 1)
- DDX51 (DEAD-box helicase 51)
- DOCK1 (dedicator of cytokinesis 1)
- ELOVL4 (ELOVL fatty acid elongase 4)
- FKBP10 (FKBP prolyl isomerase 10)
- FLJ11710
- GASK1B (golgi associated kinase 1B)
- GCNT2 (glucosaminyl (N-acetyl) transferase 2 (I blood group))
- GNG7 (G protein subunit gamma 7)
- GSTCD (glutathione S-transferase C-terminal domain containing)
- GUSBP3 (GUSB pseudogene 3)
- HIVEP3 (HIVEP zinc finger 3)
- HOXC4 (homeobox C4)
- INO80D (INO80 complex subunit D)
- INPP5J (inositol polyphosphate-5-phosphatase J)
- ITPKB (inositol-trisphosphate 3-kinase B)
- KLHDC8A (kelch domain containing 8A)
- KRT13 (keratin 13)
- LARP6 (La ribonucleoprotein 6, translational regulator)
- LHX6 (LIM homeobox 6)
- LINC03124 (long independently transcribed non-coding RNA 3124)
- LYL1 (LYL1 basic helix-loop-helix family member)
- LZTS3 (leucine zipper tumor suppressor family member 3)
- MAP3K1 (mitogen-activated protein kinase kinase kinase 1)
- MDM4 (MDM4 regulator of p53)
- MFSD11 (major facilitator superfamily domain containing 11)
- MSI1 (musashi RNA binding protein 1)
- NACA2 (nascent polypeptide associated complex subunit alpha 2)
- NME5 (NME/NM23 family member 5)
- NRSN2 (neurensin 2)
- NT5DC3 (5'-nucleotidase domain containing 3)
- OPA3 (outer mitochondrial membrane lipid metabolism regulator OPA3)
- PAFAH2 (platelet activating factor acetylhydrolase 2)
- PCDHA6 (protocadherin alpha 6)
- PCDHB13 (protocadherin beta 13)
- PDPR (pyruvate dehydrogenase phosphatase regulatory subunit)
- PEX26 (peroxisomal biogenesis factor 26)
- PGP (phosphoglycolate phosphatase)
- PHEX (phosphate regulating endopeptidase X-linked)
- PLCD1 (phospholipase C delta 1)
- PLD3 (phospholipase D family member 3)
- PPP2R3B (protein phosphatase 2 regulatory subunit B''beta)
- PREX2 (phosphatidylinositol-3,4,5-trisphosphate dependent Rac exchange factor 2)
- PRODH (proline dehydrogenase 1)
- PROS1 (protein S)
- PRPF39 (pre-mRNA processing factor 39)
- RHOBTB2 (Rho related BTB domain containing 2)
- RHPN1-AS1 (RHPN1 antisense RNA 1)
- RNF122 (ring finger protein 122)
- RPL23AP32 (ribosomal protein L23a pseudogene 32)
- SCRN3 (secernin 3)
- SLPI (secretory leukocyte peptidase inhibitor)
- SMUG1 (single-strand-selective monofunctional uracil-DNA glycosylase 1)
- SNTA1 (syntrophin alpha 1)
- SP1 (Sp1 transcription factor)
- STAG3L4 (STAG3 cohesin complex component like 4 (pseudogene))
- STARD13 (StAR related lipid transfer domain containing 13)
- STIM1 (stromal interaction molecule 1)
- TBC1D19 (TBC1 domain family member 19)
- TBKBP1 (TBK1 binding protein 1)
- TCP10L3 (t-complex 10 like 3 (pseudogene))
- TCTN2 (tectonic family member 2)
- TIMM50 (translocase of inner mitochondrial membrane 50)
- TMPRSS4 (transmembrane serine protease 4)
- TSNAXIP1 (translin associated factor X interacting protein 1)
- TUBA3C (tubulin alpha 3c)
- USB1 (U6 snRNA biogenesis phosphodiesterase 1)
- VIPR1 (vasoactive intestinal peptide receptor 1)
- WDR33 (WD repeat domain 33)
- XK (X-linked Kx blood group antigen, Kell and VPS13A binding protein)
- XPNPEP3 (X-prolyl aminopeptidase 3)
- YY2 (YY2 transcription factor)
- ZBTB22 (zinc finger and BTB domain containing 22)
- ZBTB6 (zinc finger and BTB domain containing 6)
- ZFAND3 (zinc finger AN1-type containing 3)
- ZFHX3 (zinc finger homeobox 3)
- ZNF197 (zinc finger protein 197)
- ZNF324 (zinc finger protein 324)
- ZNF862 (zinc finger protein 862)

Gene set: hydrastinine-2283
